# Handling Subcutaneous Programmed Mtorc2 GSE146470 1

Organism: Mus musculus
Source: Enrichr library RNAseq Automatic GEO Signatures Mouse
Set type: genes differentially expressed between conditions of a GEO RNA-seq study

Up-regulated or higher (250):
4933427D14Rik, 5730455P16Rik, 9330132A10Rik, A930018M24Rik, Abca4, Abca6, Abhd4, Ablim1, Adamts2, Adprh, Ago4, Ang, Ankra2, Apba1, Apbb1, Arhgef12, Arhgef28, Arid4b, Arpin, Atp6v1g2, Bbs5, Bcas3, Bglap, Bglap2, Bmp6,
Bmx, Ca8, Cacna1e, Cacnb2, Cadm3, Calcoco1, Camk2n1, Card10, Casp12, Castor2, Ccl11, Cdc42bpg, Cdk19, Cep63, Cers1, Ces2g, Clip3, Cmah, Cmtm6, Coch, Cpne3, Cpne8, Crebl2, Cul9, Cygb,
Cyp4v3, Ddr2, Dennd11, Dlx4, Dnaaf4, Dnah7b, Dok6, Dpp4, Dpysl4, Drc3, Dst, Dync2h1, Dync2li1, Dzank1, Ebf1, Efemp1, Efna3, Ehbp1, Epas1, Epb41l4a, Eya4, F7, Fads6, Fam227a, Fam32a,
Faxc, Fbln7, Fbxl20, Fbxl21, Fbxo41, Fbxw10, Fetub, Fgf9, Fgfr1, Fktn, Foxn3, Foxo4, FUT10, Gabra3, Gabre, Gdf6, Gfra4, GM10025, Gm10297, Gm15446, Gm15501, Gm18716, GM21750, Gm26920, Gm28308,
Gm4294, Gnaq, Gnpda2, Gpr161, Gprasp1, Gpx3, Gria4, Gstt3, Hc, Hdac11, Hdgfl3, Heg1, Ift46, Ift70b, Ift74, Impact, Jak1, Kansl3, Kcnj4, Klhdc2, Tbx1, Lonrf2, Lrp11, Lrrc3, Lrrc57,
Lsm7, Maml2, Maneal, Mapk9, Mcf2l, Med12l, Mib2, Mkx, Mppe1, Mpv17, Mtarc1, Ncam2, Nherf2, Nlgn3, Nox4, Nrcam, Nrxn2, Nsd3, Ntn1, Nxpe4, Olfml1, Or12j5, Osr2, Otud7b, Oxr1,
Pbx1, Pbx4, Pcmtd1, Pcolce2, Pcsk6, Pde6d, Pigh, Pik3ip1, Plce1, Plekha7, Pnp, Pomgnt2, Pon2, Pou3f4, Prcd, Prpf18, Prps2, Prrg1, Prrt2, Prss12, Prxl2c, Psd3, Ptger3, Pth1r, Ptpdc1,
Ptpn13, Pygo1, Rab12, Rab6b, Rbbp9, Rbl2, Rgl1, Rgs17, Rgs4, Rgs5, Ric3, Rictor, Rnase4, Rnd2, Rnf214, Rpgrip1l, Rps27rt, Rtl8c, Scarb2, Scel, Sgsh, Shc2, Slc22a15, Slc35a5, Slc44a1,
Slc49a4, Slc4a4, Slc9a1, Smarca2, Smg6, Smurf2, Sorbs3, Sp6, Sptbn1, Stxbp4, Synpo2, Tbc1d12, Tbcel, Tbx2, Tek, Tmem138, Tmem218, Tmem231, Tmem50a, Tnxb, Trim9, Tshz2, Tuft1, Ubr1, Uevld,
Ulk2, Usp11, Vgll3, Vopp1, Vsig10, Wdr19, Wnt11, Ypel3, Zc3h13, Zfp1006, Zfp345, Zfp551, Zfp607b, Zfp658, Zfp704, Zfp780b, Zfp809, Zfp879, Zfp934, Zfp964, Zfp974, Zfp976, Zfp998, Zmynd11, Zscan2

Down-regulated or lower (250):
Galk1, Gramd1b, Tdg, Ecrg4, Gm10146, Ndufa9, Plppr4, Gm9949, Fkbp2, Psmc1, Mlx, Erg, Fastkd3, Grin3b, Cav1, Zdhhc13, Smyd5, Fam186a, Acot2, Gm5493, Cpxm2, Bcl6b, Tie1, Idh2, Dazap1,
Tspan13, Gamt, Cbln3, Gm11225, Thbs4, Hsd17b12, Ppfia3, Fgf5, Igfbp5, Thap7, Stc1, Irx2, Tbl2, Rbm4, Abcc1, Plvap, Hacd1, Gdf3, Moxd1, Mrpl48, Lactb, Pmvk, Mc1r, Mfsd2a, Mthfd2,
Cox6a1, Psma7, Lipt1, Il4i1, Cyrib, Rcor2, Foxg1, Cxcl12, Dhrs9, Wwc1, Nos3, Aurkaip1, Fbxl12, Nanos1, Eef1e1, Klhl32, Gm21985, Tomm40, Evpl, Ptprk, Plxna3, Tbrg4, Lpcat3, Myh14, Tecr,
Fam241a, Plxnb3, H2-T27, Cox7a1, Eif4a-ps4, Ezr, Gm21596, Copz1, Emcn, Psmb6, Psme2, Zfp781b, Zfp385b, Kcnq5, Sel1l3, Cry1, Psat1, H2ac23, Col6a3, Phgdh, Dhcr7, Ptn, H1f3, Lss, Obox3,
Slc25a1, Tspan11, Igf2bp3, Asns, Angpt2, Fmo4, Sec13, Ppard, Tmem116, Hsd3b6, St3gal4, Bhlhe22, Pgr, Nos1ap, Chst3, Cox18, Arsj, Cdc42ep2, Elovl1, Ptchd4, Sox10, Cgnl1, Ppp1r3d, Dkk2, Nrn1,
Mettl1, Zxdc, Rgma, Adrm1, Gm14308, Slc16a13, Pi15, Arhgef37, Greb1, Lonp1, Slitrk6, Acly, Tmem102, N4bp3, Ldha, Sars1, Npnt, B3gnt5, Gys1, Nol7, Cmpk1, Apba3, Ap2s1, Cth, Znhit1,
Gm14667, Erbb3, Rraga, Cdkn2a, Morf4l2, Papln, Hspa9, Tfrc, Cdc42se1, Gap43, Grk3, Dtnbp1, Tlcd3a, Afg3l1, Sdhb, Gm12346, Bnip1, Adamts14, Piwil2, Herc3, Bud31, P2rx5, Ogdh, Egfl6, Lrrc39,
Dbi, Sema3a, Zfp281, Eif1ax, Chst13, Ahr, Rdh16, Soat2, Plekhh3, Cdh5, Gm16042, Spx, Ank3, Sorl1, Szrd1, Aldh1a2, Rdh12, Igf2bp1, Mtrnr2l7, Faap100, Psmb7, Mrpl54, Vat1l, Cipc, Ly75,
Rap1a, Syndig1, Aacs, Rhbdl1, Srm, Slc68a1, Rgs8, Acss2, Parp8, Gm12537, Cd24a, Itgb8, Rspo2, Alyref2, Gm14137, Smyd2, Aldh18a1, Nkain1, Edil3, 1810062G17Rik, Mmrn2, Tm7sf2, Nup58, Pcyt2, Nabp1,
Gm28437, Me1, Rhof, Gyg1, Riok1, Eif3d, Zbed4, Col18a1, Fcrl2, Lipg, Xpot, Fhod3, Opa3, Dnttip2, Psmd12, Ptbp1, Hspa4, Ptpn5, Aldoa, Ngfr, Pccb, Fasn, Rce1, Olfml2a, Akr1b1

Study: GSE146470
